# 24hr meloxicam

Organism: Rattus norvegicus
Source: Enrichr library TG GATES 2020
Set type: genes differentially expressed in rat or human cells and tissues after a compound
Resource: https://toxico.nibiohn.go.jp/english/

Genes (971):
Aadac, Abat, Abca1, Abcc2, Abcc6, Abcc8, Abcd1, Abcg1, Abcg2, Abhd14b, Abhd6, Acat2, Acbd5, Acer2, Acly, Acox3, Acsl1, Acsl5, Adamts7, Add3, Adgre1, Adgrl1, Adgrv1, Adh4, Adhfe1,
Adipor2, Adora2a, Adra1b, Adss1, Adtrp, Aebp2, Afmid, Afp, Ahctf1, Ahcy, Akr1c1, Akr1c14, Akr1c3, Akr1d1, Alcam, Aldh1b1, Aldh1l1, Aldh3a2, Aldh4a1, Aldh5a1, Aldh9a1, Alg12, Alpl, Amigo3, Amy1,
Anapc2, Ang, Angptl3, Angptl4, Ankh, Ankrd37, Ankrd44, Ankrd46, Anks4b, Ano7, Ano9, Anp32a, Aoc1, Aopep, Apmap, Apol7a, Aprt, Arfgap3, Arfip2, Arhgap24, Arhgef19, Arid1b, Arpc1b, Arrdc4, Arsa,
Asap2, Asns, Aspdh, Ass1, Tat, Atat1, Atf4, Atg13, Atosa, Atp11c, Atp1b1, Atp2b2, Atp9a, Atrn, Avpr1a, Awat1, B3galt4, Baat, Bace2, Bbox1, Bbs9, Bcar1, Bche, Bcl10, Bcl3, Bcl6b,
Bdh1, Bet1l, Bhlha15, Bhmt2, Bkgd, Blm, Bmf, Btbd2, Btg2, C1h19orf12, C2cd2, C4bpb, C5ar1, C5h1orf122, C8h11orf71, Ca14, Ca3, Ca5a, Ca7, Ca8, Calu, Cant1, Capg, Card14, Cav2,
Ccdc134, Ccdc66, Ccdc85c, Ccl21, Ccnd1, Cd1d1, Cd302, Cd59b, Cd99l2, Cdc42ep3, Cdc5l, Cdip1, Cdk14, Cdk18, Cdkn1a, Cdo1, Ceacam1, Cebpd, Cep70, Ces1e, Cgn, Cgref1, Chd3, Chek1, Chi3l1,
Chic1, Chn2, Chsy1, Cimap1b, Cisd2, Cks1b, Clcn5, Cldn10, Clec12a, Clec2d2l2, Clec4m, Cltb, Clybl, Cmbl, Cmya5, Cnnm3, Cnpl, Cog4, Col4a5, Copg2, Coq10a, Cotl1, Cpap, Cpne8, Cpped1,
Cptp, Creld2, Crem, Crot, Cry1, Cry2, Cryl1, Csf1, Csf2rb, Csnk1d, Ctf1, Ctnnal1, Ctps2, Ctsf, Cwc25, Cxcl1, Cxcl12, Cxcl13, Cxcl9, Cxhxorf38, Cyb5r3, Cygb, Cyp17a1, Cyp27a1, Cyp2a1,
Cyp2a2, Cyp2f4, Cyp2j3, Cyp2t1, Cyp2u1, Cyp3a9, Cyp4f1, Cyp4f17, Cyp4f4, Cyp4f6, Cyp7a1, Cyp7b1, Dad1, Dbp, Dcaf11, Dcaf8, Ddc, Ddhd1, Ddost, Ddx17, Ddx39a, Ddx60, Dennd2a, Depdc7, Deptor,
Dgkq, Dglucy, Dguok, Dhodh, Dhtkd1, Dlgap1, Dmgdh, Dnaaf9, Dnajb11, Dnajb5, Dnajb9, Dpagt1, Dph3, Dpp4, Dpy19l4, Dpys, Dram1, Dspp, Dstl1, Dusp10, Dusp5, Dyrk2, Echdc3, Edem2, Edil3,
Eea1, Eef1b2, Egr1, Ehd3, Lbp, Ehhadh, Eif1a, Eif1ad, Elapor1, Elovl5, Emcn, Emilin1, Eml4, Enpp1, Enpp3, Enpp5, Entpd5, Epcam, Epm2aip1, Eppk1, Eprs1, Eps8l2, Erg28, Ergic1, Erlin1, Erp29,
Esam, Ethe1, Etnk2, Extl1, Faap20, Fabp12, Fads1, Fads2, Fahd1, Fahd2a, Fam13a, Fam167b, Fam171a1, Fam204a, Fam89a, Fastk, Fcgr3a, Fchsd2, Fcnb, Fev, Fga, Fgl1, Fgr, Fhit, Fig4,
Fkbp11, Fkbp4, Flot2, Fmo1, Fmo5, Ftcd, Fuca2, Fyb1, Fyco1, Fzd4, G0s2, G6pc2, Gaa, Galnt11, Gamt, Ganc, Gas6, Gbe1, Gchfr, Gckr, Gclc, Gclm, Gdf11, Gga2, Ghrl,
Gjb2, Gjd3, Glrx, Gls2, Glud1, GM11575, GM20498, Gmppa, Gmppb, Gnat1, Gns, Golph3l, Golt1b, Gpam, Gpatch4, Gpbp1, Gpr108, Gpr155, Gpr68, Gpt2, Gpx2, Greb1l, Grem2, Gstm7, Gstp3,
Gstz1, Gtf2i, Gucd1, Gucy1a1, Gucy1b2, Gucy2c, Gulo, Gusb, H6pd, Hars1, Hdac11, Heca, Hes6, Hmgcs2, Hmox1, Hoga1, Hpgd, Hsd11b2, Hsd17b10, Hsd17b11, Hsd17b2, Hsp90b1, Hspa14, Hspa4l, Hyi,
Hykk, Hyou1, Ica1, Id1, Id4, Idi1, IFI211, Ifitm3, Ifnar2, Ifrd1, Ifrd2, Ift20, Ift25, Iftap, Igf2bp3, Igfals, Igfbp1, Igfbp3, Igsf5, Il11ra1, Il15, Il18, Il1r1, Il1rn, Il6st,
Il7, Inhba, Inpp5b, Insig2, Ipo11, Ipp, Iqsec1, Irak3, Irf6, Irs2, Irs3, Islr, Isoc1, Isyna1, Itgb5, Itpk1, Jak3, Jam2, Jpt2, Junb, Kank1, Kank2, Kcnj8, Kcnk5, Kctd9,
Kdelr2, Kdr, Khk, Khnyn, Kiaa0232, Kif13a, Kif16b, KIS2, Klc4, Klf11, Klf15, Klf4, Klhl25, Klhl7, Kmo, Kpna3, Krt18, Kyat3, Kynu, L3hypdh, Lactb2, Lama3, Lamc2, Large1, Lce3d,
Lclat1, Lcn2, Ldaf1, Lgals3, Lgr4, Lhpp, Lig3, Lima1, Lmbr1l, LOC100911030, LOC100911506, LOC100912449, LOC102547700, LOC102550606, LOC102557498, LOC134484068, LOC501038, Lonp2, Lox, Lrat, Lrp3, Lrrc59, Lrrc8d, Lrsam1, Lsm8,
Ltbp1, Ltbp4, Ltn1, Lurap1l, Ly75, Lyrm9, Lysmd4, Lyst, Maco1, Macrod1, Mafb, Maged2, Man2c1, Manf, Maob, Map7d1, Mapk9, Mapt, Mavs, Mbnl3, Mccc2, Mcee, Mdh1, Mdp1, Med13,
Meis1, Mest, Mettl14, MFAP1B, Mgat2, Mgll, Mgst3, Midn, Mier1, Mims1, Mims2, Mkln1, Mknk2, Mlxipl, Mmp15, Mmp24, Mphosph10, Mppe1, Mro, Mrps18b, Mrps27, Ms4a6a, Msh3, Mst1, Mt2,
Mtap, Mterf4, Mtmr7, Mxi1, Myl9, Myo10, Myo18a, Myo1b, Myo1d, Myo6, Myo9a, Myorg, Nab2, Nadk2, Nae1, NAIP3, Nampt, Nans, Nat9, Nav2, Ncor1, NCR3-PS, Ndnf, Ndrg2, Ndst1,
Ndufv3, Nectin2, Nectin3, Negr1, Net1, Nfe2l2, Nfib, Nfkbib, Nfkbiz, Nherf1, Nid2, Nim1k, Nipsnap1, Nlrx1, Nme1, Nme2, Nme3, Nnmt, Noct, Nos1ap, Npas2, Npat, Npdc1, Nr1i2, Nrep,
Nsdhl, Nucb2, Nudt14, Nufip2, Nupr1, Nus1, Oasl2, Ocrl, Ogt, Oplah, Orai3, Orm1, Ormdl3, Osbpl11, Osbpl1a, Ost4, Ostn, Otc, Otud1, P2rx4, P2ry14, Pafah1b1, Pagr1, Palmd, Pals1,
Papss2, Paqr7, Paqr9, Pbsn, Pcare, Pcnx1, Pcolce, Pdgfra, Pdia6, Pdk1, Pdk2, Per2, Perp, Pex10, Pex11a, Pex19, Phlda1, Phlda3, Phldb2, Phtf1, Phyhd1, Pik3c2g, Pik3r1, Pkdcc, Pklr,
Pla1a, Pla2g12a, Pla2g2a, Plekha5, Plin2, Plk2, Plpp5, Pls3, Plscr1, Pm20d1, Pm20d2, Pmepa1, Pnkd, Poglut2, Polg2, Pomk, Pon3, Popdc2, Ppard, Ppdpf, Ppfibp2, Ppia, Ppib, Ppif, Ppm1b,
Ppp1r3b, Ppp2r2b, Ppp2r5e, Ppp4r1, Pptc7, Prkag2, Prkar2a, Prkci, Prlr, Prodh1, Prodh2, Prss23, PRSS43, Prxl2a, Prxl2b, Psmb10, Psmd5, Ptger3, Ptgis, Ptgr1, Ptpdc1, Ptpn1, Ptpn2, Ptpn3, Ptpn4,
Ptprd, Ptprf, Ptprm, Ptprs, Pxylp1, Pygl, Qprt, R3hdm2, Rab40b, Rab4b, Rabep1, Rasgef1b, Rassf8, Rbfa, Rcbtb2, Rdh10, Rdh5, Rdx, Reep3, Reep5, Relb, Retreg1, Rfx7, Rgs16, Rhbdf2,
Rhobtb1, Rin2, Ripk3, Rmdn2, Rmnd1, Rnase4, Rnd1, Rnd3, Rnf103, Rnf122, Rnf141, Rnf144a, Rnf152, Rnf170, Rnpc3, Rnpepl1, Rpa1, Rpa3, Rpap2, Rpl23, Rpn1, Rprm, Rps5, Rras, Rrbp1,
Runx1, S100a4, S100a9, S1pr2, Saraf, Sardh, Sarm1, Sbk1, Scaf11, Scamp4, Scaper, Scd, Scly, Scn1b, Scn2b, Scpep1, Scrn3, Sdc1, Sdf2l1, Sdsl, Sec11c, Sec16b, Sec23b, Sec61a1, Selenbp1,
Selenoh, Selenok, Selenos, Sema4a, Sema4g, Senp7, Serp1, Serpina11, Serpina3n, Serpina5, Serpina6, Serpina7, Sesn1, Sesn2, Sez6, Sfxn1, Sgpl1, Sh3bgr, Sh3bp4, Sh3yl1, Shank2, Shf, Shisa3, Shpk, Shq1,
Siae, Sirpa, Sirt5, Slc10a1, Slc10a2, Slc13a3, Slc13a4, Slc13a5, Slc16a7, Slc17a4, Slc1a5, Slc22a17, Slc22a23, Slc23a2, Slc25a15, Slc25a21, Slc25a23, Slc25a25, Slc25a48, Slc26a1, Slc2a2, Slc2a5, Slc30a3, Slc30a7, Slc34a2,
Slc35b1, Slc37a4, Slc38a9, Slc39a7, Slc3a2, Slc41a1, Slc45a3, Slc4a4, Slc5a6, Slc7a1, Slc7a7, Slco1a4, Slco1a6, Slco1b2, Slco2a1, Slco2b1, Smad7, Smagp, Smarca2, Smc6, Smoc1, Smpdl3b, Smtnl2, Smyd2, Snrpf,
Snx21, Sod2, Sod3, Sord, Sort1, Sox6, Spcs2, Spg21, Sphk2, Spink1, Spon2, Spsb4, Sqle, Add1, Ssr1, Ssr2, Ssr3, SSU2, Ssx2ip, St3gal4, Stac3, Stap2, Stard5, Stat3, Stau2,
Stbd1, Steap3, Steap4, Stk38, Strn, Stt3a, Stx2, Sult1c2a, Sult2a6, Suox, Swi5, Swsap1, Syne2, Synpo, Tagln2, Tango2, Tbc1d31, Tbc1d8, Tbl1x, Tef, Ten1, Tex2, Tex264, Tgm1, Thbd,
Thnsl2, Thrsp, Tifab, Timm10b, Timp1, Tinf2, Tkfc, Tkt, Tln2, Tmcc3, Tmed3, Tmed9, Tmem106b, Tmem135, TMEM167, Tmem176b, Tmem248, Tmem258, Tmem38b, Tmem39a, Tmem53, Tmem89, Tmem97, Tmtc1, Tnfrsf1a,
Tnfrsf21, Tom1, Tom1l2, Tpcn1, Tppp, Trabd, Trib3, Trim14, Trim2, Trim26, TRIM34B, Trmt61a, Tsc22d1, Tsc22d3, Tsku, Tspyl4, Ttpa, Ttpal, Tut7, Tvp23b, Ube2h, Ubp1, Ubr2, Ubr3, Ubxn2a,
Ufm1, Ugcg, Ugt2a1, Ugt2b34, Upp1, Urad, Uroc1, Usp18, Usp2, Usp44, Usp47, Vbp1, Vegfb, Veph1, Vill, Vipr1, Vnn1, Vsig10, Vstm2l, Wars1, Wfdc21, Wfdc3, Wwp1, Xbp1, Xiap,
Xpnpep2, Xylt2, Yars1, Yrdc, Zbtb11, Zbtb5, Zc3h12a, Zfp266, Zfp354a, Zfp395, Zfp644, Zfp704, Zfp758, Zfp770, Zmym4, ZNF436, Znrf1, Zyg11b, Zzz3
